Organism: Homo sapiens
Source: Harmonizome dataset LINCS L1000 CMAP Chemical Perturbation Consensus Signatures
Set type: small molecule perturbation
Association: gene-small molecule associations by differential expression of gene following small molecule perturbation
Measurement: gene expression by L1000 assay

Increased expression (350):
TMSB10, SCNN1B, TPSD1, EEF1A1, DNASE1L2, SOX21, PHKG1, CNTN2, HROB, RPIA, LCN1, AVP, PRKACA, AQP6, RNASET2, ST3GAL4, KLK10, CC2D1A, GFRA3, KLK11, GATA1, PRRG2, FZD9, LINC03124, OXCT2,
ADGRB1, DENND1C, VGLL1, ZNF358, CD19, GPR173, FZD8, MAP3K10, WNT7A, ALX3, USP39, PPIL6, EEF1AKMT2, ALDH3A1, FNDC8, DPM2, PRDM8, OBSCN, PPP1R26, KCNQ4, TRPV4, ZBTB7B, EPN1, NDOR1, TSPO2,
SCARB1, AMHR2, RDH16, TBC1D22A, ZNF787, FGF6, YIPF2, DKK4, TRAPPC9, KCNK7, SYK, POU3F3, RHOD, ARFRP1, DGKQ, DUOX1, ARSD, TMEM8B, GPAA1, SCAMP2, MAP3K19, RNF208, CACFD1, EPB41L4A, MTRR,
EMX1, DHX34, EML2, NPAS1, CD302, ABCA5, OPLAH, FGF18, IL36R, OR1F2P, LHX5, CLN6, PPIEL, RPS6KB2, CCDC70, DNASE1L3, JPH2, DNAH3, DUS1L, CD1A, DLEC1, NAP1L4, UNC93B1, GJD2, SLC6A4,
CBX2, USP4, EFNA2, TP73, NPFFR1, TOP6BL, P2RY2, GABRP, NEK3, FRS3, GAS6, WNT6, KANK3, GRK1, CRYBB3, CCL23, PREP, TNFRSF13B, ITPR2, FKBP8, IDUA, CPTP, FOXN1, HSF4, TFCP2L1,
MYH7B, ZFP36L1, DCUN1D4, RAB11B, GFOD1, MICA, KLHL11, PACS2, SUPT20H, EPAS1, SMPD2, DISC1, GUCY1B2, PRKX, BCAS3, HTR1D, KLK14, CCL1, HEYL, MTHFR, OR1A2, HAAO, C6orf15, DNAAF8, CCDC33,
OSBPL7, PYY, TGM3, GJA8, CAV2, PTPA, PRPF31, ATAD3A, RGS6, ARHGEF5, P3H2, CLDN9, VWA7, BMP8B, SLC9A3, PHF11, DNAAF1, COX5A, PRSS50, PIWIL2, HS6ST1, NECAB3, PFKFB1, TYRP1, MTDH,
HRAS, APOL5, GLRA2, FRAS1, CD1B, GLO1, SDC4, TEX261, POLR1E, NFIC, IDH3G, KCNE2, WNT11, IL18R1, TRAK2, TBC1D17, CR2, PPDPF, PHF10, GAS8-AS1, NTN1, OVOL1, NRCAM, AQP5, FOXB1,
ATP4A, RHOG, PTDSS1, ILRUN, NR1H2, YWHAZ, STK11, TPPP3, S1PR5, ANP32E, PCYT2, OVOL2, MALL, ELL2, SLC13A2, OSBP2, PRAMEF11, DLX4, NPPC, DOK3, ANO10, ERVMER34-1, HTR1B, RUSF1, SH3BP1,
EZR, SPMAP2, PITX3, SLC6A3, GRIN2D, GRID2, CFAP46, DNAJC4, ALX4, PPP2R1A, SAMD4B, SNAPC2, CLDN18, CNPY3, ARIH1, SOX5, FCGRT, HYI, TSPAN32, MTERF3, CIZ1, GNRH2, RPL28, TNFSF11, EML3,
CACNA1E, HAPLN2, RNF8, NAAA, ASCC3, PYY2, C11orf16, ALPP, SLC5A2, CFAP45, ARTN, SLC1A7, DCBLD2, IL36A, PCDHGA3, AGER, AGPAT2, ABHD8, MSLN, SH3GLB2, COQ4, SLC6A7, BTNL8, CSF3, MLN,
ITPR3, CYP4F12, LRP3, SLC1A5, CDK18, TEX28, AGL, KLK12, BAIAP3, LHX2, ST7L, FBXW2, CHST2, GUCY2D, GJA3, SLC47A1, ADIPOR1, ERMP1, CHRNB2, RPL23A, MPZL2, CA6, HOXB1, ADAMTSL2, RPL37A,
LRRC3, HLCS, EPB42, MRPS10, ABCF2, TAF6L, SLC7A1, KCNS1, H1-1, SOX14, GPR143, UGGT1, NEUROG2, GRHL2, CST6, KLF3, TDRKH, HSDL2, POLDIP2, CATSPERG, ADAMTS8, FZD6, RAB3D, CRCT1, ENDOG,
PORCN, WNT4, ACSF2, TRIM46, UXS1, HOXA3, PXMP4, NEDD9, FOXO1, ITPRID2, HCP5, KPNA3, CLUH, ACSS3, MGAT3, FRMD1, HBQ1, MLLT1, BAIAP2, HEATR6, TMEM59L, PRPF19, LY6G6C, POGLUT1, DHRS12

Decreased expression (318):
PCDHA2, NAP1L3, DGKB, TXNL4B, FKBP15, SCGN, TTC33, SERTAD3, NR1H3, GPR85, GABRA6, ITPR1, DPY19L2P2, ZNF345, TRIB3, SEC61G, THUMPD1, ZNF423, IAPP, PDS5B, RELN, PKD1, BPTF, TCEAL9, KIAA0586,
SYCP1, POU4F2, RNF19B, MAGEA12, IFNA16, OR2B2, NUMB, MROH9, ASPN, INPP5A, IFT22, H2AZ1, NDUFAF5, SLC4A1AP, CEP72, PEX12, COL15A1, H2BC3, SLC44A1, NIT1, TCEAL2, BRD8, AGTR2, SMIM2, MSRB1,
NR3C2, UPF2, ZNF292, GRM6, CXCL10, SULF1, POLR3B, MSTN, MAGEA8, RARS1, ZCCHC10, LRIF1, FBXL14, CXCL11, SLC2A3, SPATA7, TMEM186, ZNF493, LRCH1, PLCB4, PNLIP, TNRC6B, NXT2, CCR2, EYA3,
SPP1, NDUFB2, DLGAP1, PRPSAP2, KCNJ14, ZNF571, KIN, GLA, CEP97, GPR6, DNM3, KCNAB1, PHOX2A, PIK3R3, BBIP1, EPM2A, ZFP30, PHF21A, ABCA11P, ZNF426, WASF3, KIAA0408, SEMG2, PPP1R12A, RAI2,
ALG13, CYLC1, BBS7, LOC100130331, SNAP91, GPR19, HTR2C, MFAP3, PEF1, PDHX, TOX3, ABCD2, ARID3A, MEOX1, TAS2R16, PSMB3, OLAH, LGR5, YARS2, FAM13C, ZNF675, GNRHR, STYK1, PTTG1, APOBEC1,
TMEM135, CADPS, SDHAF3, STRN3, OLFM4, TNFAIP1, GLT8D1, TBCB, RPS10, ZFYVE26, ZNF254, PIK3R1, MACROH2A1, RIT2, MCF2L2, MARCHF3, RECQL, ZFP37, ZNF529, ZFY, CUL5, WDR19, KCNN2, HMMR, SRPK2,
ANKRD55, CDKL3, CEP162, ABAT, BCL9, FGF12, ADCY10, ASXL2, ZNF235, ARL3, ECM2, FNTA, SSX1, NEDD8, ELOB, CNKSR2, HIC2, GREM1, TRDMT1, EPPIN, MRPL39, ELF2, BAHCC1, KLHL3, CTSK,
LUM, NIN, RAB11FIP2, MAGEA4, MAGEA3, SCARF1, PCF11, HOXC6, TRIM27, CCR5, GZMK, SELP, RAD51AP1, IFNA6, ZNF302, IFT20, APAF1, RPH3A, FAM13B, GCG, GP6, YRDC, ZNF140, RPP38, MFAP1,
CNOT2, ARHGAP17, FAM204A, PMFBP1, MMP9, BMP2K, SH2D1A, DNASE2B, CCDC144A, MAGEB3, KIF1A, HTN3, TIAM2, DNAJC28, TBX3, TAS2R14, KLHL20, ZNF430, GNPDA1, LIG4, HAUS5, MAGEA10, WBP1L, DLX2, KCNB1,
ZMYND11, RBM5, HMGXB3, XIAP, RPH3AL, PRRC1, LRRC32, GRIA2, TEFM, IFT74, CCDC121, CSPG5, DRD1, LRRC37A4P, RRAGB, SLITRK2, RFX7, MRPL22, NDUFS4, CCNB1, NECAP1, TARBP2, MYT1L, DICER1, ATG10,
SEC23IP, TMF1, NAP1L2, TRANK1, PSMA5, KERA, IQGAP2, LINC00339, DNAJC16, TFEC, PDHB, DCAF6, PUM1, PCLO, IGSF6, OLFML2B, KRTAP4-7, MAGEA1, TIGAR, LINC00474, ARL6IP5, CDKN1B, CCR1, KDM8, BEX1,
GLRB, PTPRD, SLC6A1, MSL3, MORF4L2, ZNF234, BTG1, USP16, ZC4H2, FPR2, MATCAP2, HMGN5, ST18, DENND4A, PNRC1, TAC1, OAS1, AKR1A1, KCND3, STARD13, WASHC3, LDLRAD4, SMG1, HIGD2A, CHIT1,
TAF7, PELO, MSL1, ADAMTS20, HNRNPA1, ARMCX1, GDI2, GABRD, GABRG2, TOPORS, RAD21L1, HERC3, CRB1, LINC00115, HOXC10, POLR2C, DUSP10, KANSL1L

Set: BRD-K35132745
